Organism: Homo sapiens
Source: Harmonizome dataset NIBR DRUG-seq U2OS MoA Box Gene Expression Profiles
Set type: drug perturbation
Association: gene-drug perturbation associations by differential expression of gene following drug perturbation
Measurement: gene expression by RNA-seq

Decreased expression (5):
- CD320 (CD320 molecule)
- GPX1 (glutathione peroxidase 1)
- GUK1 (guanylate kinase 1)
- RPL18 (ribosomal protein L18)
- RPL36 (ribosomal protein L36)

Gene set: BA-18-SW37_0.01uM
Dose=0.01uM, Ciluprevir (Novartis, 9853710)
Link: https://pubchem.ncbi.nlm.nih.gov/compound/9853710
